Organism: Homo sapiens
Source: Enrichr library LINCS L1000 Chem Pert
Set type: genes differentially expressed after treatment with a drug or compound
Resource: https://clue.io/

Up-regulated or higher (64):
A2M ABCB1 ABCC5 ADIPOQ AHSA1 ASPN ATF4 BCL6 BHLHE41 CCL20 CD36 CDKN2A CLDN10 COQ8A CRIP1 CXCL9 DDX39A ESR1 EVI2A GAS1 GAS6 GLUL GPNMB GPX7 GUSBP11
HDAC6 HLA-DPA1 HSPH1 ICAM3 IFI16 IFI27 IGKC IGL KRT23 MAFB MFAP5 MT1E MT1F MT1G MT1H MT1HL1 MT1M MT1X MUC16 NFKBIB NOP53 P4HTM PCK1 PHACTR1 PHGDH
POU2AF1 RGCC RGS5 SCGB2A2 SELENOP SLC1A3 SLC7A1 SPR ST6GAL1 SYBU TIMP3 VAV3 WT1 XIST

Down-regulated or lower (100):
MAP4K4, DUSP5, SMARCA1, TOX3, DZIP3, HOXB13, PKIA, ODC1, LTBP1, KRT15, QSOX1, SOBP, NAV3, DES, TSPAN8, COTL1, CAMK2N1, PCP4, SRGN, MEIS2, CITED2, COL1A2, S100A8, BNIP3, LIMCH1,
TUSC3, PCCB, BASP1, MICAL2, PFN2, PAPSS2, S100A7, PPIC, SUCLG2, TMSB15A, S100A9, ERLIN2, GSTA4, RAD23B, DLK1, TCF21, GPI, MMP12, CLIC3, PFKP, DPYSL3, GJA1, SORL1, FAM162A, MSMO1,
PFKM, MMP1, ANXA6, TARP, ERBB2, PSIP1, MLLT11, PTGDS, DSP, WWTR1, FLRT2, IGFBP3, PDIA4, ATF5, GNG11, CKAP4, ALDH1A3, FADS2, IGFBP5, TPSAB1, WLS, GALE, CHST2, TACSTD2, RRM2,
GLO1, GULP1, MATN2, PGD, FXYD3, ACP3, FLRT3, FSTL1, CAV1, GDF15, DLD, ATP2C1, SYNGR1, SVIL, LRRC17, SPOCK1, WNT5A, APLP2, CDH3, C6orf62, SFN, TSPYL5, IDH2, CIRBP, RAB4A

Gene set: LJP006 PC3 24H-A443654-0.12
